Gene set: Hnrnp-L Circcspp1 Mir-520H Egr1 GSE158975 1
Species: Homo sapiens
Database: Enrichr library RNAseq Automatic GEO Signatures Human
Study: GSE158975
Set type: genes differentially expressed between conditions of a GEO RNA-seq study

Up-regulated or higher (250):
ACOXL, ADRB2, AIRIM, AKNA, ALDH1L2, AMIGO2, AMMECR1L, ANGPTL4, ANKRD11, APBB2, AREG, ARHGEF2, ASNS, ATF3, AXIN1, BCL2L1, BCOR, BIN1, BLTP3A, BOD1, BRD2, BRPF3, C11orf68, CABLES1, CAMKV,
CARS1, CBS, CCN2, CCND1, CCNJL, CD22, CDC42EP1, CDKN1A, CEBPG, CHAC1, CLDN1, CNBP, COXFA4L2, CT83, CTH, CXCL2, CXCL8, CYP1A1, CYP1B1, CYP4F11, DDIT3, DDIT4, DNAJA3, DNAJB1, DNTTIP1,
DUSP5, DUSP6, EGFR, EGR1, EID3, EIF1, EIF4EBP1, EMILIN2, EPHA2, EREG, ETV4, ETV5, FAM167A, FAM27E3, FAT4, FCMR, FJX1, FOSL1, FOXD1, FTH1, FTL, G0S2, GADD45A, GADD45B, GARS1,
GCLC, GLP2R, GPAT3, GPATCH4, GPT2, GRB10, GSR, GTPBP2, GUSBP5, H2AC25, H2AC6, HAX1, HBEGF, HES7, HEY1, HIPK2, HKDC1, HMGA2, HMOX1, HSPA9, IER2, IER3, IFRD1, IL20RB, IL24,
IRAK2, JOSD1, JUN, KCNH1, KCNK15, KCTD15, KCTD5, KIF26B, KLHL21, KRABD1, KRT80, L3HYPDH, LAMB3, LARP1, LIF, LINC02693, LRATD2, LURAP1L, MAFF, MAFG, MAP2K3, MARCHF4, MARS1, MBNL1, MEAK7,
MEPCE, MKNK2, MKX, MLLT6, MOCOS, MPRIP, MT1E, MT1X, MT2A, MTHFD1L, MTHFD2, MXD1, MYC, MYEOV, N4BP3, NARS1, NEURL1, NFE2L2, NIBAN1, NOP16, NPTX1, NQO1, NR1D2, NUPR1, ODC1,
OGT, OSGIN1, PDCD11, PDE4B, PEA15, PHC2, PHGDH, PHLDA1, PLD6, PLLP, PLPP3, POLR3C, PPIF, PPP1R15A, PPP1R18, PRNP, PSAP, PSAT1, PTPDC1, PXDC1, R3HDM4, RAP1GAP2, RCC2, RELB, RGMB,
RHOB, RNF19B, RP11-343C2.11, RP11-443P15.2, RPL12P14, RPS23, SARS1, SERPINB8, SESN2, SLAMF7, SLC1A4, SLC1A5, SLC25A38, SLC30A1, SLC35G2, SLC39A14, SLC3A2, SLC6A6, SLC7A1, SLC7A5, SMAD3, SMAD7, SMURF2, SNHG32, SPRED2,
SPRY2, SPRY4, SQSTM1, SRXN1, SSH1, STC2, STX1A, SYNE1, TAF4B, TAF9, TCHH, TES, TFPI2, TFRC, TIMM44, TIPARP, TMEM265, TMEM268, TNFRSF10B, TNFRSF12A, TOB2, TPRA1, TRIB3, TRIM16, TRIM16L,
TRIM25, TRIM27, TRIM44, TRIO, TSC22D1, TSC22D3, TSPAN31, TXNRD1, UBE2D2, UBN1, UCK2, UNKL, UPP1, USP36, VEGFA, VPS72, WAC, WARS1, YARS1, ZEB1, ZFP36L1, ZNF282, ZNF496, ZNF598, ZNF777

Down-regulated or lower (250):
ABCA1 ABTB3 AC027682.1 AC112229.1 AC234582.1 ACADVL ADAM19 ADAM23 ADAMTS7 ADGRG2 AFAP1 AIF1L AK7 ALDH7A1 AMPH ANKRD13A ANO9 ANOS1 ANPEP ANXA8L1 APLP1 AQP3 ATL1 ATP1A3 ATP8A1
ATP8B3 B4GALNT4 BARX2 BHLHE40 BMP1 BTN3A1 BTN3A2 BTN3A3 CADPS2 CALM3 CCBE1 CCDC188 CCDC3 CCDC80 CDH1 CDH3 CELSR2 CEMIP2 CGN CIT CLIC3 CNTN1 COCH COL13A1 COL1A1
COL21A1 COL27A1 CORO6 CPT1C CREG2 CSPG4 CXCL6 CYBA DOCK4 DPYSL5 DYSF DZIP3 EDA EDN2 EFR3B ELFN2 EPAS1 EVA1A FAM114A1 FBLN2 FBLN5 FBP1 FER1L4 FGFBP1 FLRT3
FOXL1 FUT8 GAL3ST1 GALNT12 GALNT3 GBGT1 GCNT1 GDPD5 GFPT2 GLI3 GM2A GPCPD1 GPR161 GPRC5A GPRC5B GPRIN2 GRK5 GSTM1 HAS3 HCFC1R1 HEATR5A HEG1 HERC2P2 HHIPL2 HIP1
HOXB8 HSPA2 HSPA8 IFIT1 IFIT2 IFIT3 IGFBP4 IGFBPL1 IGFLR1 IGSF3 IL17RD IL6 ITGA10 ITGA2 ITGB3 IVNS1ABP KCNAB2 KDELR3 KIAA1549L KRT18 KRT8 LAMB1 LEMD1 LGI3 LPAR1
LPCAT3 LRRC3 LRRN2 LTB LYPD6 MAGED1 MALL MANF MAP7 MBD5 MBNL2 MDGA1 MISP MLEC MLPH MMP24 MNMIP1 MPZL2 MSLN MT-ATP6 MT-CO1 MT-CO2 MT-CYB MT-ND4 MUC1
MUC16 MYBPH MYH15 MYORG NAV1 NES NID2 NPY4R OASL OLFML2A OPRL1 P2RY2 P2RY6 PACSIN1 PALM3 PAPSS2 PCLO PDE4DIP PDGFRL PDIA4 PDZD2 PDZD7 PDZK1IP1 PEG10 PFKFB4
PGM1 PGM2L1 PHOSPHO1 PHYHIP PKP1 PLD1 PPFIA4 PPP1R3C PPP1R3G PRODH PRR29 PTGES PTGFRN PTH1R PTPRO PYROXD2 RASGEF1A RASSF2 RCAN1 RHOV RIMKLA RIMS3 RP11-100G15.7 RP11-903H12.5 RP13-39P12.2
RRBP1 RTEL1 SAA1 SAA2 SARDH SEC24D SEMA4F SEPTIN5 SFRP1 SIX2 SLC16A2 SLC22A31 SLC25A35 SLC39A10 SLC39A8 SLC4A8 SLC6A12 SOCS3 SPAG5 SPINT1 SSPOP STAT2 STMN3 STRIP2 SYK
SYTL2 TCAF2 TGFBR3 TJP2 TJP3 TMC6 TMEM256-PLSCR3 TMEM92 TMTC2 TNFRSF10D TNIK TNNT1 TNS4 TP53I11 TRERF1 TRIM9 TRMT9B TSPAN1 TSPAN18 TTF2 TUBB4A UCP2 UPK3B ZBED2 ZC3HAV1
